Organism: Homo sapiens
Source: Enrichr library LINCS L1000 Chem Pert Consensus Sigs
Set type: genes differentially expressed after treatment with a drug or compound
Resource: https://maayanlab.cloud/sigcom-lincs/#/Download

Up-regulated or higher (249):
ABHD6, ABLIM1, ADGRG2, AGA, AGR2, AKAP7, ALB, ALDH2, ALDH3A2, ALDOB, APOA1, APOB, APOC3, APOH, ARG2, ARHGAP6, ATP1A1, AZGP1, BASP1, BCHE, BCL6, BDH2, BEX3, BEX4, BHMT2,
BST2, BTG2, C1R, C1RL, C1S, C2CD5, C4BPA, C4BPB, C5, CA12, CCL19, CCNG2, CCS, CD40, CD99, CERS4, CFB, CFI, CLU, COL3A1, COL5A2, CP, CPA3, CPS1, CREM,
CRISP3, CRP, CSNK1A1, CST3, CXCL10, CXCL9, CYFIP2, CYP2C8, CYP3A4, CYP3A7, DCPH1, DHRS7, DIO1, DNAJC12, DUSP22, DUSP4, DUSP6, DYNLT3, E2F2, EFNA1, EFNA4, EIF1AY, ENPEP, EPHA3, ERAP2,
ERBB2, F5, FGA, FGB, FGF13, FGG, FGL1, FLRT3, FNBP1L, FOXF1, FRZB, GAS1, GATA6, GATM, GBP1, GBP2, GC, GCH1, GEM, GLCE, GNG11, GRB14, GREB1, GRIA2, GRK5,
GSTA1, GSTA4, GSTM3, GSTT1, GZMA, HAL, HOOK1, HOXA5, HOXC6, HP, HSD11B1, HSPB8, IFI27, IFI30, IFI44, IFITM1, IGFBP2, IGFBP5, IMPA2, ITPRID2, JARID2, KANK2, KDM5D, KIAA0232, KMO,
LAMB1, LBP, LGALS3BP, LGALS4, LRIG1, LTA4H, LTBP1, LXN, MAGEA1, MAGEA12, MAGEA3, MAGEA6, MAMLD1, MAP3K7CL, MARCKSL1, MEIS1, MFAP4, MGP, MMP9, MRPS16, MSL1, MSRB2, MVP, MXRA5, MYL6B,
NDN, NELL2, NES, NET1, NPY1R, NR1H4, NTS, OBSL1, ORAI3, ORM1, ORMDL2, OXLD1, PBLD, PBX1, PCNA, PDZK1, PDZK1IP1, PEX11A, PLA1A, PLAAT4, PPBP, PRDX2, PRKAR2B, PTGER3, PXDN,
RAB13, RARRES2, RASSF2, RBM47, RBP1, REG1A, RGS2, RGS5, RHOB, ROBO1, RPS26, RPS4Y1, SCGB1D2, SCGB2A2, SEL1L3, SELENBP1, SELENOP, SERPINA1, SERPINA3, SERPINA5, SERPING1, SFRP1, SHTN1, SIAH2, SLC19A2,
SLC24A3, SLC2A2, SMPDL3A, SORD, SOX4, SPDEF, SPINK1, SPON2, SPP1, SSBP2, SSX2IP, STUB1, SULT1C2, SYBU, TBC1D16, TBL1X, TCIM, TESC, TFF1, TFPI, TIPARP, TM4SF4, TM7SF2, TMEM131L, TMEM230,
TMSB15A, TMT1A, TMX4, TNC, TP53I3, TPD52L1, TRAPPC3, TSC22D1, TSPAN13, TSPAN8, TST, TTC23, TTR, TUBA1A, TYMP, TYMS, UGT2B4, VNN1, VNN2, VTN, WBP1L, WWC3, ZCCHC24, ZNF185

Down-regulated or lower (243):
ADAM12, ADM, ADORA2B, ADRB2, AGPAT5, AKR1B1, AKR1C1, AKR1C2, AKR1C3, AKT3, AMIGO2, ANOS1, ANXA1, AQP1, AQP4, ASCL1, ATP8B1, AXL, B4GALT4, BCAS1, BCAT1, BHLHE41, BOP1, CA2, CA4,
CACYBP, CASP2, CAVIN1, CCDC86, CCL18, CCN2, CCNB1, CD177, CD74, CEMIP, CHORDC1, CLCA4, CLDN3, CLDN8, CLIC5, CNOT3, COG7, CRIM1, CSTA, CTSS, CXCL1, CXCL8, CYC1, DDX18, DNAJC6,
DSE, EFNB2, EGFR, EGR1, EIF5A, ELANE, EMP1, ENC1, EPCAM, EPYC, ESRP1, EVI2A, EXPH5, FABP4, FAM171A1, FAR2, FBN2, FCGR2B, FGF1, FOSL1, FOXC1, FOXD1, FXYD5, GADD45B, GAS6,
GCLC, GCLM, GLS, GOLGA8A, GOLT1B, GPRC5A, GRAMD2B, GRB7, GTF2H3, HACD1, HDAC9, HEY1, HLA-DQA1, HMOX1, HNRNPL, HPRT1, HS3ST2, HSPA6, HSPA8, HSPH1, IFRD2, IGFBP3, IL6, INA, INHBA,
IPO13, IPO5, ITGA6, ITGB4, ITGBL1, JAG1, JAG2, JMJD6, KCNN4, KCTD12, KLF5, KLK6, KRT14, KRT17, KRT20, KRT5, KRT6A, KRT6B, KRT7, LAMB3, LAMC2, LAMP5, LAPTM5, LEFTY1, LOX,
LPCAT4, LPL, LRP12, MAD2L1, MAL, MAP4K5, MARCKS, MBNL2, MBP, MEF2C, MFAP5, MICAL2, MLF1, MMP13, MT1M, MTMR2, MYBPC1, MYC, MYCL, NDNF, NEBL, NEK7, NIP7, NNMT, NPIPB3,
NPR3, NQO1, NR1D2, NTRK2, PABPC4, PCLO, PCSK1N, PDGFA, PDP1, PFKP, PI3, PIEZO1, PKP4, PLAC8, PLPP3, PMP2, POLE3, POPDC3, PPARG, PPP1R15A, PPP3R1, PROM1, PRPF4, PRTN3, PTGER4,
PTX3, PUF60, RAB14, RALA, RCAN1, RGS1, RNASET2, RNF125, RPS5, S100A2, S100A7, S100A8, S100A9, SATB2, SCNN1B, SEC13, SEH1L, SEMA3C, SERPINE1, SERPINH1, SF3A2, SFN, SGCE, SHB, SIDT1,
SLC1A5, SLC7A11, SMAD7, SMC1A, SNAI2, SNAPC1, SORBS3, SPAG1, SPARC, SPIN1, SPRR1B, SPRR3, SRC, SRGN, SSR3, ST18, STARD7, STIP1, STT3A, TAGLN, TGFA, TGFBI, THBS1, TIMM9, TIMP3,
TP63, TPM2, TPM4, TRIM16, TRIM29, TRIM36, TSPAN7, TSPYL5, TUFT1, TWIST1, TXNDC9, UGCG, UPK1B, USP7, WNT5B, YTHDF1, ZNF160, ZNF652

Gene set: G-5555
